Gene list: GSE242647_2_v_0_adiponectin_mouse
Species: Mus musculus (genes given as human orthologs)
Database: Harmonizome dataset RummaGEO Drug Perturbation Signatures
Description: cont cell line uv f2 cells stably expressing cadherin endotherial overexpressed untreated vs roxa cell line uv f2 cells stably expressing cadherin endotherial overexpressed treated roxadustat 50um 48hours (RummaGEO, )
Study: GSE242647
Link: https://rummageo.com/term-search?q=GSE242647
Set type: drug perturbation
Association: gene-drug perturbation associations by differential expression of gene following drug perturbation
Measurement: gene expression by RNA-seq

Increased expression (1369):
PGM1, FN1, ROCK2, NUMBL, PLEKHN1, DAG1, DNAJB1, SCN5A, FKBP8, FRZB, KIAA1191, ANO6, TSPO, FILIP1L, LDHA, SLC23A2, SPINK2, ABR, STAT6, IKBKE, FBLN2, CACNA2D4, SNX13, CANT1, SS18L1,
OSGEPL1, DGAT2, RAC1, LRP6, RGS20, RPS6KA4, ARL6IP5, PTPN12, NHLRC3, MIDN, WHAMM, SWAP70, TRIM41, PRRT4, MLLT3, RUFY2, P2RX4, GRHPR, CAPN2, CDK2AP2, GALNT11, RECK, GABARAPL2, GTF2E2, PKP2,
VLDLR, GOPC, NUPR1, SRXN1, SLC19A2, ITPK1, ATG4C, LEMD2, MBOAT7, TBCEL, FBXO10, GLIPR1, WDR54, SNX21, RUNDC3A, FER, NEDD9, ANKZF1, SMOX, PKN1, NOD2, CHST3, VOPP1, CLYBL, ASB7,
UGDH, SOAT1, CDH23, FNDC3B, TSR3, CCDC159, IKBIP, ANXA2, CFAP251, TPD52, TIPARP, DNAJC16, PIGA, SPRYD3, RCOR2, KITLG, SNAPC1, SYAP1, FLNC, YIPF3, SLCO2A1, HIKESHI, AKAP9, SUZ12, TOR1AIP2,
C1orf50, RNF217, MVP, CPEB2, TCTN1, DHX57, ZDHHC9, ATP11B, ZNF395, YWHAG, PTPN22, ARFGAP3, G6PD, RAB6A, PDYN, RAMP3, GSN, RAB5A, INPP5D, PNRC1, FEZ2, ISOC2, MACO1, CBLN1, FBH1,
ETFRF1, LTBP3, DRAM2, SMAD3, PLPP5, TRAPPC6A, NTN4, PCDH7, B3GNT3, UNC119B, CDON, FGD3, SPIRE1, C5orf15, CASP8, TRIP12, BDNF, PKM, CFLAR, SLC41A1, MAPK6, SELP, GFPT1, SPIDR, RASSF5,
OS9, RNF13, KLF13, RHOB, PPME1, FCHSD1, ANKRD50, OST4, AZIN2, MAP2K1, POLK, TALDO1, C1orf226, HAX1, IGFBP4, LYVE1, ATXN7, PRRG2, RHOU, SUN1, TEF, KIAA2013, CHMP5, CALD1, MNT,
DDX55, BCL10, NUDT16, R3HDM4, ADGRF1, RASSF2, RINL, KMT5B, CCND1, RPL13A, NPEPPS, SSH1, CDC50A, ICMT, SMIM15, NABP1, MEA1, LRP10, AGPAT5, LMO7, ITGAV, MAGED1, NIPAL1, GJB4, TBC1D8B,
NOXO1, MYADM, MCF2L, ELF4, VPS13D, CAVIN3, PHLDB1, SPG21, TOR4A, CDH13, TUSC3, B3GAT3, PLD2, RPRD1A, TGFA, PRMT2, CD33, ZFR2, SRA1, GABARAP, ACTG1, KIAA1958, MPP2, ESAM, RAPGEF2,
GOLGA7, CAST, TRIP4, ADAM15, NLGN2, PLSCR3, PLEC, IER3, KMT2E, MIX23, SAP30, TPM3, PTP4A2, CHRNB1, PGF, SLC48A1, FOXO3, INSR, THSD7A, ALDOA, RRAGA, ZNF654, CREBL2, FOXF1, ALKBH5,
ECHDC1, P3H3, CYTH1, STC1, METRNL, UBE2E2, CBLN3, PLVAP, RADIL, MTPN, UGCG, MFN2, RUNDC1, SYNM, NYNRIN, KDM5C, MKRN1, LDLRAP1, MSRB1, TSC22D3, PGD, ZSWIM8, ADAM19, EZR, SRGAP3,
EID1, LRRC32, ACKR2, P2RY2, STX2, GYS1, ZNF513, CRACR2B, MMP11, FLNA, RTN4, CD34, NAGLU, CCNL1, AGL, RASSF1, MTURN, PACS1, LMLN, BPHL, SEC61G, VAPB, LRP1, FBXO4, AP5Z1,
TSC22D2, CYBC1, SREBF2, KDM5A, PGBD1, RAP1GAP2, ACOX1, CYTH3, JUND, ATP7B, TTF1, NR3C1, TULP4, ZDHHC24, CHAC1, METTL23, WDCP, SAV1, RABEP2, CARNS1, LPCAT3, CTTN, PHOSPHO1, TRIOBP, ADGRG2,
SPRY2, PTK2B, RNF207, LOXL4, RAB2B, RNF181, P4HB, GLG1, SLC12A4, KLF10, FAM162A, LRSAM1, GPX4, TBL2, GPRC5A, NIBAN1, SMIM14, PDK3, CSRP1, RIPOR3, S100A11, ASAH2, DDIT4, NDRG4, TMEM51,
TMEM179B, ARFIP1, PIGQ, SELENON, PFN2, VAMP2, ISCA1, PRAF2, ATP8B2, WDR1, CSNK1G1, INAFM2, CLCN3, CTTNBP2NL, PFKL, PCYT1B, SRR, PDGFD, VEGFA, FAM219A, PLXNA4, PARP16, TP53RK, ACBD5, FAM13B,
USE1, TNFAIP3, SOAT2, SLC27A4, EMC3, CALCOCO1, SYNPO, SFXN3, RIC8A, VSTM5, MPHOSPH6, CACFD1, PHF10, CDS2, VDAC1, HOXB3, CTSA, BLOC1S6, TSPAN17, NINJ1, PBXIP1, WNK1, TNFRSF8, OCIAD2, NRN1,
CPQ, PTGFR, WBP1L, ZBTB4, PAPSS1, GADD45A, AHCYL1, KCTD16, PHYKPL, KDELR2, ZFPM1, ECI2, RLF, LDB1, DNAJB2, SHC4, NR1H2, NECAP1, DCBLD2, GPR162, SDF2, CRY2, BAG2, PRR13, RAB18,
JUN, PXN, TECTA, ADM, CEP170, TBC1D30, VPS37A, PRUNE2, DOP1B, CBX7, PRKX, GDE1, FRMD6, ARHGAP22, SUCO, GADD45G, SIDT2, CLDN12, IL10RB, SESN2, COL12A1, ZNF292, NOP53, RUBCN, EEF2K,
PDE4B, TDRD7, TIMP2, ACSBG1, KLF2, MTCL2, PCID2, SULF1, LBH, SIRT6, ARNT2, SHC1, LNPEP, MIMS1, PTGES, GOLGA1, CHMP2A, HBEGF, EPG5, BMPR2, PGK1, JKAMP, ACER2, CCN2, CCNI,
NSUN2, SF3B1, RBPJ, IKBKG, ANKRD1, ATXN7L2, JMJD6, HPRT1, TRIM3, TMEM167B, SAMTOR, R3HDM1, FBXL14, COX7A2L, MRS2, AHNAK2, BLOC1S3, WDR26, GALK1, ERLIN2, NSUN3, HEXB, FERMT2, IL17RC, TMEM40,
QSOX1, LRRFIP1, MYO1H, TMOD3, ARID3A, ESYT2, TBC1D2, CITED2, RASSF3, PHTF1, SMURF1, KCTD11, RHBDD1, DAP, G3BP2, RAPH1, AFAP1, S100A6, KCNF1, F11R, ARSA, KLHL5, RNFT1, KTN1, GARIN1A,
GPAT3, PLA2G12A, HBP1, MYL6, PLPP1, MTTP, PLET1, HECTD2, ATOSB, MARVELD1, HOXB9, PEX6, PLAT, DUSP1, GOLGA2, EPM2AIP1, PLIN2, CHKB, CNIH1, DNAL4, ADD1, RAPGEF4, ZBTB18, SAMD4A, GNB5,
BRI3BP, MACF1, SLC25A11, ALS2CL, GOLGB1, RING1, ARHGAP28, TNFAIP2, TSPAN15, OXSR1, CLK3, POLM, PICK1, DENND4B, EAF1, LAYN, SLC25A1, SETX, SLC25A39, BHLHE40, ZBTB43, PLA2G4A, PANX2, CCDC50, KDM2A,
SPTY2D1, TSPAN33, ENDOG, TMSB10, METTL27, GDNF, DPAGT1, PCGF5, CCNG2, TINAGL1, CYLD, SNX25, PDK1, RNF6, GCH1, CDKN1B, NUMB, FAM8A1, TSNAX, PTPRE, CD53, ARHGEF12, SETD5, HACL2, SERINC1,
PALLD, ADIPOR2, SMIM3, PLOD1, RAPGEF1, MAP1LC3A, PCYT2, EXOC7, MTHFR, BROX, ANGPTL4, BEND6, PORCN, USP53, ACOX3, PHC3, NR1D1, NPHP3, TMEM154, MYC, RAP2A, MGST2, GMPPA, THBD, LMF1,
LPIN2, ARAF, BCL9L, CCDC9B, ZFAND2A, REST, S1PR1, YPEL5, CARHSP1, CWC25, TCIM, DNAJC21, MAN1A1, PROSER2, TNFRSF18, ARHGEF11, MOV10L1, NTRK2, AGBL5, GDI1, CEPT1, DCAF11, RNF39, PTRH1, PTTG1IP,
FNDC3A, KDM7A, FOSL2, GSAP, SULF2, ABCB6, SH2D5, P4HA2, CDKN1A, PKD1, ABI2, SOCS3, UFSP2, HIF1A, CCDC66, TNFRSF9, RPL18A, TMEM230, SNAPIN, TNC, RALGAPA2, TMEM63B, SIKE1, SYT17, ZMYM2,
EGLN3, SLC67A2, CLIC4, EPS15L1, NISCH, NUCB2, ANXA7, ARHGEF28, PER3, PDLIM5, RARG, GPR35, FBXO42, RIN1, RNF126, SLC45A3, GRHL2, KCNE3, SRI, NDFIP1, GPR107, TK2, BCL2L2, PXDC1, ENTPD1,
ZSWIM6, ABCD4, RAB5B, GCC1, PFKP, TMED4, TSPAN12, CTSD, EVI5L, ARF4, FBXW9, DDX17, PALM2AKAP2, AP5B1, PRSS22, ACYP1, MBNL2, TRPC1, HDAC6, CNOT7, ARID2, SLC2A1, TMEM175, GPR108, TBC1D23,
MAML1, ARHGAP23, PLA2G7, WBP1, GML, SLC16A11, DST, ZNF609, C6orf120, ISG20, GAPDH, NICOL1, MARF1, EDEM2, BCAR1, FXYD5, COPZ2, RUSC2, CNRIP1, SPSB1, TASOR, PLAUR, CSNK1A1, FBXO21, JARID2,
AP3M1, TEX264, ZDHHC12, AGPAT2, C5orf22, SEC16A, SHROOM4, CCDC137, CENPB, RNF11, ITGB3, ZNF106, TNNC1, ITM2B, DUSP14, VMA22, IKZF2, ITGA7, ECSIT, MYO9A, RHOBTB1, LIMS2, MECP2, FZD7, SIPA1L1,
GADD45B, ERO1A, ORAI1, PPOX, NAP1L4, KANK2, SLC35A2, FYTTD1, SORBS2, JMY, CCNL2, ADAM9, MEGF8, IL13RA1, FBXL20, PLEKHB2, CHST1, SPAG9, HAGHL, ANXA4, FPGT, NAMPT, ARL8A, HSD3B7, PRKAB2,
APLN, PDPR, DMTN, LLGL1, TP53INP2, XPNPEP2, PRELID1, ERC2, HM13, CLK2, SQLE, DTX2, EIF4EBP1, METTL21A, KIF2A, CDA, RGS2, SGMS2, MPZL3, SBNO2, TRIB3, RAB24, CRHBP, ZFAND6, EIF1B,
FASTK, MAFF, ANXA3, SLC41A2, PTCH1, CCN1, PROCR, CRIM1, WDFY1, ODAPH, GALNT3, PRKCH, XYLT2, SIGMAR1, TRIM16, TMBIM6, SMAD7, MLLT11, RFK, ALG9, FHL2, VPS13B, CTXND1, TBC1D1, CIART,
ACP6, MTHFD1L, ADGRF5, NADK2, GHRL, KIAA0319L, RSRP1, PLOD2, FAM114A2, MXI1, UGP2, CYTH4, ZMIZ1, ARHGDIB, ATG9A, DNAJC5, DIPK2A, DUSP10, DIABLO, DOCK5, STOM, ZNF516, TLE3, TRPT1, GRAMD4,
BORCS8, MMS19, P2RX7, FAM114A1, CD47, MALRD1, PIP5K1A, CORO1B, FLAD1, TMEM260, NDUFS3, PGRMC2, H6PD, EPHA4, PGAM1, PLAU, LPIN3, ARPC1A, CALML4, ACKR3, KIAA1671, NMT2, ITGB4, C8orf48, CD55,
PPP1R13L, BACH2, SLC37A4, ODR4, CDC42BPB, NECTIN2, LRP5, SMTNL2, RAB34, SLC26A1, SDCBP2, CROCC, ZC3H7A, CYP26B1, SERTAD1, HGS, LRBA, FLT4, TUBA1A, SELENOM, F2R, RARA, FAM3A, TANK, NAGA,
MAST4, ARIH2, NAB2, RPS27A, ESD, CCDC186, CHD2, STRIP1, ZDHHC5, CD81, PLXNA2, LGALS3, USP8, KDM4B, CLN8, FBXL2, TMEM45A, NHSL3, DYNLT3, NCAM1, POLR3G, LONP1, CHSY1, SYNE1, CNN2,
CNTNAP1, SGTB, EPM2A, RNF144B, MAPK8IP3, HK1, TXNIP, FAM3C, ATRNL1, PFKM, OCRL, PEAR1, DNAAF9, EMP1, PTPRF, FKBP1B, SMG6, PPP1R12B, CAPN5, TMEM115, NDUFV3, IQCC, DNHD1, ACP2, MUSTN1,
FYN, CHPF2, DDAH1, AJUBA, ZSWIM4, ACBD3, LXN, RNF14, KLK8, KCNA1, BCORL1, KATNIP, FBXO32, ELAC1, PTGIS, HOGA1, NFKBIZ, ALG11, HIGD1A, TTYH3, C19orf33, COBL, TCTA, LAMC3, SEMA4G,
RNF145, ADIPOR1, IFT172, PPP1R3B, RAB11FIP5, PLA2G15, VIL1, LEPROT, PCTP, TOM1, ELL, NARF, CD44, TMEM63A, DDR2, UBE2O, SNCA, DENND10, INF2, TJP2, FES, PECAM1, SPRED3, ATP8A1, USP22,
ATXN7L1, GAK, MRGPRE, BLVRB, KHNYN, ITPRIPL2, FAM234A, ACVR1B, RNF128, STK39, PTGS2, MFAP3L, PTPN23, ALAS1, JUNB, TBKBP1, KDELR3, RHOA, MCUB, PPP1R15A, EXOC6, HGSNAT, KLF6, ASPH, APOLD1,
SCP2, ST3GAL2, WFS1, ZFYVE27, MSI2, BST1, MAP3K1, RNF130, RIPK3, APPL2, HCFC1R1, ERRFI1, DHH, AMOTL2, LRRK1, ARPC5, JCAD, PARP3, MAN2B2, ZFYVE1, TMEM65, BMP4, PNPLA8, PARP6, NUDT18,
TSHZ3, TMEM170B, PGRMC1, TNKS, BCL2L11, MYO9B, OTUD1, SLC9D1, CAMK2D, NCSTN, GLT8D1, EGLN1, INSIG2, TRPM4, POLR2D, CAMTA2, NEK1, MTSS1, LITAF, PPARD, MCRIP1, PHLDA1, SLC27A3, RPL7, EEIG2,
SLC2A8, BSG, KANK3, TMEM184B, MAP3K20, MED21, ADPGK, UVSSA, SARS1, EFCAB3, NDRG1, CCDC28A, IGF1R, UBALD1, ULK3, PLEKHA2, RRAS, ADAM17, APBA3, DLC1, PFKFB3, MYO7A, MEX3D, DPEP2, TTC12,
DYRK1B, FADS3, G6PC3, DIXDC1, RCOR1, ADAMTS4, IRGQ, MINK1, BRAT1, NOCT, FBXL5, PLIN3, FBXL17, SLC30A9, MBOAT2, LAMC2, KDM3A, PSAP, SIRT5, ANKRD37, WDPCP, ITSN2, ANP32A, EMILIN2, COXFA4L3,
BNIP1, PALS1, DCTN3, SPRED2, ZNF688, ZNF653, PRNP, TCN2, NKIRAS2, ENTPD5, DSEL, FAM107A, GPRC5B, OGA, TMEM60, CELF2, TBC1D9, ABCA1, TMSB4X, PLXNB2, DHRS1, SRGN, TPM4, DHRS9, ABHD18,
SLC20A1, NAA80, MIF, ZBTB38, MAPK8, RBFOX2, CNP, TMEM71, CUL9, CISD3, DNAJB4, NID1, TENM4, CYP19A1, NATD1, ALOX5AP, MERTK, TBC1D24, PIM2, OSTF1, FLT1, C9orf72, KDM5B, CYRIB, CNKSR3,
ARRDC3, RNASEL, PTPRJ, STX7, FTL, LMBR1L, TNK2, ATG9B, TMEM134, BNIP3L, DPF1, BHLHE41, HMGCL, BCL6B, SERTAD2, FAM168A, COPG1, SH3YL1, F2RL2, ERP29, GPR146, IL24, PEAK1, CHD9, PKDCC,
HDAC9, CIRBP, MAP2K4, KLHL21, HAPLN4, KIFAP3, TLCD3A, C15orf62, CNOT12, RSBN1, ZBTB7B, STAMBP, KLHL26, OGT, NLRC5, LMAN1L, ME2, TET2, CYB5R3, ADAM8, TMEM59, CUL4A, P4HA1, PGP, KCTD5,
CRYZ, RUNDC3B, NGEF, GBE1, RND1, TPM1, MAP6, ZNF462, FAU, SLC30A7, LATS2, C1orf198, TPBG, TTC9, TRIB1, TRIM2, SARAF, CARD19, OSBPL5, ACVRL1, MAFG, FAM167A, MINDY2, ITPKC, SDC4,
VCL, RNF19A, PTGER4, PARP4, PTPRN, S100A10, GZF1, FAM117B, KCTD9, DOCK7, AHNAK, DHRS7, WIPI2, PRDM16, RAP1GDS1, XPNPEP1, VHL, DUSP4, TGFBR2, IER3IP1, MSLN, SRSF5, RRAS2, HK2, HMOX1,
DUSP5, NRXN3, ATF3, SCCPDH, RETREG1, MAX, ITGB1, TCF25, SLC16A13, DAAM1, BNIP3, CLK1, KLF3, PHF1, IFNAR1, ARPC2, PSMD8, MXRA8, PGM2L1, RPS14, FMN1, RPS5, PHACTR4, CASP6, INPP5K,
SHB, OAF, STK25, SLC25A36, TP53I11, TSPYL2, SH3BGRL3, ATF7, PTPRK, COPE, FST, KDM6B, TPI1, CLOCK, YPEL3, PODXL, CTNND1, PGLYRP1, MRPL24, CMAS, TSKU, RGS16, PPP1R3E, SERPINE1, TMX4,
ANKIB1, RORA, RIOK3, TSC22D1, ZBTB25, CGNL1, AMN1, FLNB, WSB1, ABCC1, MXD4, ZNF446, MYH9, CCND3, HILPDA, GBA1, MICALL1, ACTN1, PAFAH1B3

Decreased expression (1246):
AAAS, AATF, ABCB1, ABCB7, ABCE1, ABCF2, ABTB3, ACACA, ACAD9, ACAT1, ACSL5, ACTL6A, ADAM12, ADAMTS12, ADARB1, ADGRL1, ADSL, AFG2A, AGFG2, AGGF1, AHCTF1, AHCYL2, AHR, AHSA1, AIFM1,
AK2, AK3, AKAP1, AKR1B1, AKT1, ALAD, ALG10, ALG6, ALYREF, AMOTL1, AMPD2, ANAPC1, ANAPC5, ANAPC7, ANLN, ANP32B, AP1S1, APEX1, API5, APLP2, ARHGAP11A, ARHGAP18, ARHGAP19, ARHGAP27, ARHGEF39,
ARID1A, ARL6IP1, ARL8B, ARMC6, ARPC3, ARRB1, ARSB, ASAP2, ASF1A, ASF1B, ASPM, ATAD2, ATAD5, ATF6B, ATG3, ATIC, ATL2, ATM, ATP1A1, ATP1B3, ATP2A2, ATP5F1A, ATP5F1B, ATP5F1C, ATP5IF1,
ATP5MC3, ATP5PB, ATP6AP2, AURKA, AURKB, AZIN1, B4GALT6, BAG1, BAMBI, BANF1, BAZ1B, BCCIP, BCKDHB, BCLAF1, BIRC5, BMP1, BMP2, BOP1, BORA, BPNT1, BPTF, BRCA1, BRCA2, BRD7, BRIP1,
BST2, BTAF1, BUB1, BUB1B, BYSL, BZW1, BZW2, C11orf58, C1QBP, C1QTNF6, C8orf76, CA13, CACHD1, CACYBP, CAD, CALCRL, CALM2, CAMKK2, CAND1, CANX, CARM1, CARNMT1, CASP3, CASP8AP2, CBX3,
CBX5, CC2D2A, CCAR2, CCDC117, CCDC15, CCDC22, CCDC85B, CCDC86, CCDC88A, CCHCR1, CCL2, CCNA2, CCNB1, CCNB2, CCNF, CCSAP, CCT2, CCT3, CCT4, CCT5, CCT6A, CCT7, CCT8, CD200, CD320,
CDC20, CDC23, CDC25A, CDC25B, CDC25C, CDC27, CDC42EP1, CDC45, CDC6, CDC7, CDCA2, CDCA3, CDCA7, CDCA8, CDK1, CDK2, CDK2AP1, CDK4, CDK5RAP2, CDT1, CELF1, CENPA, CENPE, CENPF, CENPI,
CENPN, CENPQ, CEP128, CEP192, CEP250, CEP55, CEP57, CEP68, CEP83, CERK, CFAP298, CGAS, CHAF1A, CHAF1B, CHCHD3, CHD1L, CHEK1, CHEK2, CHTF18, CIP2A, CIT, CKAP2, CKAP2L, CKAP5, CKS1B,
CKS2, CLCC1, CLEC14A, CLEC1A, CLSPN, CLUH, CNBP, CNOT1, CNOT2, CNOT3, CNTRL, COL13A1, COL18A1, COPS3, COPS4, COPZ1, COX10, COX6A1, COX8A, CPD, CPNE3, CPSF1, CPSF2, CPT1A, CRKL,
CS, CSE1L, CSRP2, CTBP1, CTC1, CTSL, CYB5B, CYC1, CYCS, CYRIA, DBF4, DCPS, DCTD, DCTPP1, DDB1, DDIAS, DDX1, DDX11, DDX20, DDX21, DDX31, DDX39A, DDX39B, DDX46, DEK,
DENND5B, DEPDC1, DHFR, DHX15, DHX29, DHX30, DHX33, DHX9, DIAPH3, DICER1, DIS3, DISP2, DKC1, DLGAP5, DNA2, DNAJA1, DNAJC13, DNAJC2, DNAJC3, DNAJC9, DNMT1, DOCK4, DOCK8, DOT1L, DPY19L1,
DPY19L3, DRG2, DSCC1, DSN1, DTL, DTYMK, DUSP7, DYSF, E2F8, EBF4, ECD, ECT2, EDA2R, EFL1, EFNB2, EFTUD2, EHD2, EIF1AD, EIF1AX, EIF2B1, EIF2B3, EIF2S1, EIF2S3, EIF3A, EIF3D,
EIF4E, EIF4EBP2, EIF5A, ELMO1, ELOVL5, ELOVL6, EME1, EML4, ENOPH1, ENY2, EP400, ERCC6L, ERI1, ERLIN1, ERMP1, ESCO2, ESPL1, ETAA1, ETF1, ETFA, ETS2, ETV6, EWSR1, EXO1, EXOC3L2,
EXOC5, EXOSC1, EXOSC10, EXOSC2, EXOSC8, EZH2, FADS1, FAF1, FAM111A, FAM168B, FAM53B, FANCA, FANCD2, FANCI, FANCM, FARSB, FASN, FASTKD4, FAT4, FBL, FBXO5, FEN1, FIGNL1, FILIP1, FKBP11,
FKBP3, FKBP4, FKBP9, FLI1, FLOT1, FLVCR1, FMNL3, FNIP2, FOXM1, FRRS1, FTSJ3, FXYD1, G3BP1, GAR1, GART, GAS2L3, GCAT, GCSH, GDA, GDF11, GEMIN5, GEN1, GET4, GFM1, GGA2,
GGTA1, GIMAP4, GIMAP8, GINS2, GINS3, GJA1, GLE1, GLI3, GLO1, GLUD1, GMDS, GMPS, GNAI1, GNL3, GNPTAB, GOT2, GPATCH4, GPD1L, GPIHBP1, GPN1, GPRIN3, GRN, GRWD1, GSPT1, GSTO1,
GTF2I, GTF3A, GTF3C2, GTPBP1, GTPBP10, GTPBP4, GTSE1, GUSB, GXYLT1, GYPC, H2AX, H2AZ1, H3-3A, HACD3, HADHA, HADHB, HASPIN, HAT1, HAUS3, HAUS4, HAUS5, HAUS6, HCFC1, HDAC1, HDAC10,
HDAC2, HEATR1, HEATR3, HELLS, HELQ, HERC2, HERC6, HGH1, HINT1, HIRA, HIRIP3, HMGA2, HMGB1, HMGB2, HMGB3, HMGN1, HMGN2, HMGN5, HMMR, HNRNPA2B1, HNRNPA3, HNRNPAB, HNRNPC, HNRNPD, HNRNPDL,
HNRNPH2, HNRNPL, HNRNPU, HNRNPUL1, HOXB8, HOXD10, HOXD8, HOXD9, HP1BP3, HPF1, HS6ST1, HSD17B4, HSPA14, HSPA4, HSPA8, HSPD1, HSPE1, HSPG2, HSPH1, HTRA2, HUS1, HUWE1, HYOU1, ICA1, IDE,
IDH2, IDH3A, IDH3B, IDH3G, IFFO2, IFI35, IFIT2, IFRD2, IL6R, IL6ST, ILDR2, ILF3, IMP4, IMPDH2, INCENP, INTS1, INTS10, INTS15, INTS5, INTS7, IPO5, IPO7, IPO9, IQGAP3, ISY1,
ITGA1, ITIH5, IVNS1ABP, JOSD1, JPT2, KARS1, KDR, KHDRBS1, KIF11, KIF14, KIF15, KIF18B, KIF20A, KIF20B, KIF22, KIF23, KIF24, KIF2C, KIF4A, KLF16, KLHDC2, KLRG2, KMT5A, KNL1, KNOP1,
KNSTRN, KNTC1, KPNA2, KPNA3, KPNA4, KPNB1, L3MBTL3, LAMC1, LAP3, LAPTM4B, LARP1, LARP4, LARP7, LBR, LDB2, LGALS9, LGMN, LIG1, LIMD1, LIN54, LIN9, LIPA, LIPG, LMNA, LMNB1,
LMNB2, LMO2, LPAR6, LPCAT4, LRATD1, LRPPRC, LRRC59, LRRC8B, LSM2, LSM3, LSM4, LSM5, LSM6, LSM8, LTA4H, LTN1, LTV1, LY6E, LYAR, LYSMD2, MAD1L1, MAD2L1, MAML3, MAN1A2, MAN2A1,
MAP2K3, MAP4K4, MARS2, MAST2, MASTL, MAT2A, MAZ, MCM10, MCM2, MCM3, MCM4, MCM5, MCM6, MCM7, MCU, MDC1, MDN1, MEAF6, MECR, MED12, MED14, MED22, MED4, MELK, METAP1,
METAP2, METRN, METTL1, METTL13, METTL16, MGAT4A, MICAL2, MINDY3, MIS12, MIS18BP1, MKI67, MMGT1, MMS22L, MNS1, MORC2, MORC4, MPG, MPHOSPH9, MPP1, MPZL1, MRE11, MRPL12, MRPL13, MRPL16, MRPL3,
MRPL42, MRPL52, MRPS15, MRPS22, MRPS27, MRPS28, MRPS6, MRPS7, MRTO4, MSH2, MSL2, MSRB3, MTAP, MTBP, MTCH2, MTDH, MTFR2, MTHFD1, MTMR12, MTMR2, MTR, MTREX, MVB12B, MXD3, MYBBP1A,
MYBL2, MYD88, MYEF2, MYO1B, MYZAP, NAA15, NAA25, NAA50, NAF1, NAGPA, NANS, NAP1L1, NASP, NAT10, NAV3, NCAPD2, NCAPD3, NCAPG, NCAPG2, NCAPH, NDC1, NDC80, NDE1, NDRG3, NDUFA12,
NDUFA5, NDUFAF2, NDUFAF4, NEDD4, NEFL, NEIL3, NEK2, NEK6, NELFA, NEURL3, NFATC3, NFXL1, NHP2, NHSL1, NHSL2, NIN, NIPBL, NKRF, NMD3, NNT, NOC3L, NOC4L, NOL10, NOL11, NOL6,
NOL9, NOLC1, NONO, NOP2, NOP56, NOP58, NOPCHAP1, NPM1, NPM3, NPTX1, NPTXR, NR1D2, NRGN, NRM, NRP1, NRP2, NSD2, NSF, NSL1, NSMCE4A, NT5E, NUCKS1, NUCLEOLIN, NUDCD2, NUDT4,
NUDT5, NUDT9, NUF2, NUFIP2, NUP107, NUP133, NUP153, NUP155, NUP160, NUP188, NUP205, NUP214, NUP37, NUP43, NUP54, NUP62, NUP85, NUP88, NUP93, NUP98, NUSAP1, NXT1, OAT, ODC1, ODF2,
OIP5, OLA1, ORC2, ORC6, OTUD4, OXA1L, OXCT1, PA2G4, PABPC4, PAK2, PALB2, PALD1, PAPOLA, PARD3, PARP1, PARPBP, PASK, PBDC1, PBK, PCBP2, PCCA, PCDHGC3, PCLAF, PCMT1, PCNA,
PCNT, PDAP1, PDCD11, PDIA3, PDIA5, PDIA6, PDLIM1, PDS5A, PDS5B, PDXK, PELP1, PFAS, PHF19, PHF5A, PHGDH, PI4K2A, PIAS3, PIF1, PIGK, PIK3R3, PIMREG, PITPNB, PITPNM2, PITRM1, PKIG,
PKMYT1, PKP4, PLAA, PLEKHO1, PLK1, PLK4, PLP2, PLPBP, PLSCR2, PLXND1, PMEPA1, PMF1, PMP22, PMPCB, PNN, PNO1, PNPT1, POC1A, POC1B, POGLUT2, POLA1, POLA2, POLD1, POLD2, POLE,
POLG, POLH, POLQ, POLR1A, POLR1B, POLR1F, POLR2B, POLR2M, POLR3B, PPA1, PPAT, PPHLN1, PPID, PPIH, PPIP5K2, PPM1G, PPP1R7, PPP2R5D, PPP5C, PPRC1, PRAG1, PRC1, PRDX1, PRDX3, PREP,
PRIM1, PRKACB, PRKAR1A, PRKAR2A, PRKD2, PRMT1, PRMT3, PRMT5, PRMT7, PRPF19, PRPF40A, PRPF8, PRPS1, PRPS2, PRR11, PRR5L, PRRC2A, PSIP1, PSMA6, PSMB7, PSMC1, PSMC2, PSMD1, PSME3, PSPC1,
PTAR1, PTCD2, PTGES3, PTMA, PTMS, PTP4A3, PTPA, PTPN14, PTTG1, PUF60, PUM2, PUS1, PUS7, PUS7L, PWP1, PWP2, PXDN, PYCR3, QDPR, QSER1, QTRT2, RAB3IP, RABEP1, RACGAP1, RAD21,
RAD50, RAD51, RAD51AP1, RAD54L, RALGDS, RALY, RANBP1, RASA1, RASA3, RBBP4, RBBP7, RBL1, RBM10, RBM15, RBM19, RBM28, RBM3, RCBTB2, RCC2, RCL1, RCN2, RDH11, RDX, RECQL, RECQL4,
REPS1, REV3L, RFC3, RFC4, RFC5, RFWD3, RGCC, RGS3, RIF1, RIOX2, RNASEH2B, RNF115, RNF213, ROGDI, RPA1, RPA2, RPAP3, RPL35A, RPL7L1, RPN1, RPRD1B, RPS19BP1, RPS2, RPS6KB1, RRM1,
RRM2, RRP12, RRP15, RRP9, RRS1, RSAD2, RSL1D1, RSL24D1, RTEL1, RTN3, RUFY1, RWDD1, RWDD4, SACK1D, SACS, SAE1, SAMD5, SAMHD1, SAPCD2, SAXO6, SCARB1, SCARB2, SCFD1, SCRIB, SEC23B,
SELENOH, SENP1, SENP6, SEPHS2, SEPTIN2, SEPTIN6, SERBP1, SERP1, SERPINH1, SET, SETD1B, SF3A1, SF3A3, SF3B3, SFPQ, SFXN1, SGO1, SGO2, SH3PXD2B, SHCBP1, SHE, SHMT1, SHMT2, SIPA1, SKA2,
SKA3, SKIC3, SKP2, SLAIN2, SLBP, SLC11A2, SLC14A1, SLC16A10, SLC1A5, SLC25A12, SLC25A32, SLC25A5, SLC38A1, SLC45A4, SLC5A3, SLC5A6, SLC75A1, SLC8A1, SLF2, SMAD1, SMAD5, SMARCA4, SMARCA5, SMARCC1, SMC1A,
SMC2, SMC3, SMC4, SMC5, SMCHD1, SMG5, SMPDL3B, SND1, SNRPB, SNRPB2, SNRPD2, SNRPE, SNRPF, SNRPG, SNU13, SNX5, SNX8, SNX9, SORCS2, SORT1, SOX18, SPAG5, SPC24, SPC25, SPDL1,
SPECC1, SPP1, SPRTN, SRBD1, SRCAP, SRM, SRRT, SRSF1, SRSF3, SRSF4, SRSF6, SRSF7, SSB, SSBP3, SSH2, SSR1, ST6GALNAC4, ST8SIA4, STAG2, STAT1, STIL, STMN1, STRN4, SUCLA2, SUMO1,
SUMO3, SUPT16H, SUV39H1, SUV39H2, SVIL, SYNCRIP, TACC1, TACC3, TAF1D, TAL1, TANC1, TARDBP, TARS1, TARS2, TASOR2, TBC1D2B, TBC1D31, TBC1D4, TBL3, TCEA1, TCERG1, TCF12, TCF19, TCF20, TCOF1,
TECR, TELO2, TEX10, TFDP1, TFRC, TGFBR3, TGFBRAP1, THADA, THOC5, THRAP3, THYN1, TICRR, TIMELESS, TIMM13, TIMP3, TIPIN, TK1, TMA16, TMED1, TMED2, TMED5, TMEM126A, TMEM158, TMEM204, TMEM44,
TMPO, TNFSF4, TNPO1, TOMM20, TOMM22, TOMM5, TOMM70, TOP1, TOP2A, TOP2B, TOPBP1, TP53, TPCN1, TPX2, TRA2B, TRAIP, TRAPPC13, TRIM28, TRIM37, TRIP13, TRMT61A, TROAP, TSEN15, TSLIG3A, TSPAN14,
TSR1, TSR2, TTC27, TTC28, TTC39B, TTC7A, TTF2, TTK, TTLL4, TTPA, TUBG1, TUBGCP2, TWSG1, TXN, TXN2, TXNDC5, TYMS, UBALD2, UBAP2, UBAP2L, UBE2C, UBE2K, UBE2L3, UBE2S, UBN1,
UBQLN2, UBQLN4, UBR1, UBTF, UCHL5, UCP2, UHRF1, UMPS, UQCR10, UQCRC2, USP1, USP10, USP12, USP14, USP15, USP24, USP48, UTP18, UTP20, UTP6, UVRAG, VAC14, VARS1, VASH2, VAV3,
VBP1, VDAC2, VIM, VKORC1L1, VPS13C, VPS35, VPS36, VRK1, WDFY2, WDHD1, WDR12, WDR18, WDR43, WDR55, WDR62, WDR75, WDR76, WDR77, WDR82, WIPF1, XPO1, XPO4, XPO5, XPO7, XRCC2,
YARS1, YBX3, YWHAB, YWHAQ, ZBED3, ZBED4, ZC3H15, ZC3H7B, ZC3HAV1, ZCCHC14, ZFP41, ZFP69, ZFP91, ZGRF1, ZMYM1, ZMYND19, ZNF367, ZNF496, ZNF638, ZNF706, ZWILCH
